Organism: Homo sapiens
Source: Enrichr library RNAseq Automatic GEO Signatures Human
Set type: genes differentially expressed between conditions of a GEO RNA-seq study

Up-regulated or higher (250):
A1CF, AADAC, ABAT, ABC7-42404400C24.1, ABCC6, ABCC6P2, ABLIM2, AC024560.3, ACADSB, ADD3, ADGRF3, ADGRG5, ADH1A, ADH1B, ADH1C, AFM, AKR1D1, ALAD, ALDH6A1, ALDOB, AMBP, ANGPTL3, ANXA9, APBA1, APOA1,
APOC1, APOC1P1, APOH, ARMCX3, ARRDC4, ASB5, ATP5IF1, ATP5ME, ATP8A1, B4GALNT2, BBOX1, BDH1, BEX2, BKGD, BMP2, BORCS6, BORCS7, BRPF3, C11orf71, C1orf115, C1S, C2orf72, C3P1, CALCOCO1, CAMK2D,
CCL15, CHDH, CHST9, CLEC18B, CLEC18C, CLN3, CLN8, CLTCL1, CNNM2, COL11A1, COXFA4, CROT, CXCL12, CYP1A1, CYP2D6, CYP4F3, DDC, DDI2, DENND2C, DGAT2, DGLUCY, DIO1, DNAJB2, DUSP3, DUXAP9,
EHHADH, ELOVL2, ENTPD5, EPM2AIP1, ESRP2, F11, F13B, FAM13B, FAM151A, FER1L6, FLNB, FLRT2, FMC1, FOXN3, FRS2, G6PC1, GATM, GC, GNPDA1, GPC5, GSTA1, GSTA2, GSTA4, GTF2H2C, H2AC19,
H2AJ, HDAC6, HDHD3, HGD, HMBOX1, HMGCS2, HPS1, HPX, HRG, HSD17B6, IL1RAP, IRF6, ITIH1, KBTBD11-OT1, KCNH6, KCTD7, KLB, KLHDC10, KLKB1, KNG1, LEPR, LGALS2, LRRK2, MBOAT1, MIR1915HG,
MPC2, MRPS21, MRPS25, MT-ATP6, MT-ATP8, MTATP6P1, MTND1P23, MTND2P28, MTRNR2L12, MYLK, MYO1A, NADK2, NAPEPLD, NBPF11, NDUFB1, NDUFS6, NEB, NEBL, NKTR, NKX1-2, NPM1P39, NT5C2, NUDT16, NUPR1, OAT,
OSGIN1, OTC, PARD3B, PBLD, PCMTD2, PCYT1B, PDZK1, PEG10, PLA2G1B, PLXNC1, PMS2P5, PNISR, PPP1R3E, PRKAB2, PRKG1, PRP4K, PRPF39, PSPH, PTRHD1, QRICH2, RAB11FIP4, RAB37, RASGRP3, RBM39, RBM47,
RDH12, RDH5, REEP6, RGN, RHOU, RNF144A, RNPC3, RP1-152L7.5, RP11-463D19.2, RPL38, SAMHD1, SARDH, SAT2, SDS, SELENOP, SERPIND1, SERPINF1, SERPINF2, SGK1, SLC10A5, SLC13A2, SLC17A4, SLC23A1, SLC30A10, SLC39A5,
SLC3A1, SLC40A1, SLC5A9, SLC6A12, SMDT1, SMIM14, SMLR1, SNTB1, SPATA17, SPTBN4, SREK1, SRSF11, SRSF5, SRSF6, STAG3L1, STXBP5, SULT2A1, SYNE3, TCEAL4, TCTA, TFR2, TGFB2, TIMM10B, TMEM14A, TMT1A,
TNRC6A, TOMM7, TP53I3, TRIM72, TSPYL4, TTPA, TTR, U2AF1, UGT2B10, UGT2B11, UQCC5, USP2, VAT1L, WDR6, WDR72, WDR81, WNT5B, XPNPEP2, YTHDF3, ZBED11, ZFX, ZNF189, ZNF480, ZNF76, ZZZ3

Down-regulated or lower (250):
ABLIM3, ACSL5, ACTG1, ACTN1, ADAMTS2, ADGRE5, ADM, AGFG2, AGT, AGTR1, AKAP12, ALDOA, ALDOC, AMDHD1, ANKRD37, ANO7, AREG, ASPH, ATP2A3, ATP8B3, AXL, B4GALNT1, BHLHE40, BMERB1, BNIP3L,
C11orf24, C11orf86, C3, CA2, CA9, CACNA1C, CAPN8, CCDC68, CCL20, CCND1, CD109, CD68, CD70, CDCA4, CEACAM1, CEMIP, CEMP1, CGA, CIDEC, CITED2, CMTM3, CNTNAP1, COXFA4L3, CP, CREB3L1,
CRH, CSF1, CSGALNACT1, CTBP2, CXCL2, CXCL5, CYP24A1, CYP2S1, DDIT4, DGCR5, DMTN, DSE, DUOX2, DUSP5, DUSP6, EGLN3, EHD2, ENO2, EPS8L1, EREG, ERGIC1, ERO1A, ETV4, ETV5, EVA1C,
F2R, F2RL1, FABP5, FAM13A, FRMD8, G6PD, GAL3ST1, GAPDH, GBE1, GDF15, GJA1, GNAZ, GOLM1, GOT1, GPR35, GPRC5A, GRB10, GSN, GTF2IP7, HAL, HAVCR1, HILPDA, HK2, HPN, HPS3,
HSPG2, ICAM1, IER3, IER5L, IFITM2, IFITM3, IGFBP1, IGFBP3, IGLV2-8, IL1R2, IL4R, INHBB, INPP1, ISG20, ITGA10, ITGB5, ITPR3, KCNF1, KDELR3, KREMEN2, KYNU, LAMB3, LCN2, LDHA, LEF1,
LGI4, LIPH, LOXL2, LRG1, LRP10, LRP8, MAFF, MANSC1, MAP3K6, MBP, MED9, MICB, MID1, MLPH, MOB3A, MTREX, MUC13, MUC2, MYADM, MYEOV, NEDD9, NES, NFKB2, NNMT, NPAS2,
NT5E, NTMT1, NTS, OLFML2A, ORC1, OSMR, PAQR5, PAQR8, PC, PCDH1, PDE7B, PDE9A, PDK1, PFKFB4, PFKP, PGAM1, PGK1, PHLDA2, PIAS3, PKM, PLAC8, PLEK2, PLEKHA4, PLOD2, PLXND1,
PMAIP1, PMEPA1, PPP1R3C, PPP1R3G, PRAME, PRSS12, PRSS23, PVR, PXN, RASD1, RHBDF2, RHOF, RIN1, RPL23AP45, S100A16, SAT1, SCN1B, SCN5A, SEC14L2, SEMA4B, SERINC2, SERPINA3, SERPINB8, SH2B3, SH3BP1,
SHB, SLC16A3, SLC16A5, SLC1A5, SLC1A6, SLC2A1, SLC2A3, SLC2A9, SLC38A2, SLC41A1, SLC4A4, SLC4A7, SLC6A6, SLC7A1, SLITRK5, SMAD3, SPAG4, SPNS2, SPRED2, SPRY1, SPRY2, ST6GAL1, STC2, SYDE1, SYT12,
TCF21, TCF7L2, TCIM, TESC, TFF1, THSD4, TM4SF1, TMCC1, TNFRSF11A, TNFRSF21, TNIP1, TUBA1B, TUBA4A, TUBB, TUBB3, TUBB6, TWIST2, UGT1A1, UNC13A, UPK1B, UPP1, VASH2, VIM, ZC3H12A, ZSWIM4

Set: Mtr4 Controlling Ptbp1 Recruitment GSE129263 1
Study: GSE129263
